Set: CRCGN008_HEPG2_24H:O05
Species: Homo sapiens
Database: Harmonizome dataset Carcinogenome Chemical Perturbation Carcinogenicity Signatures
Description: geldanamycin 1.25 um perturbation at 24 h in HEPG2 (Carcinogenome)
Set type: small molecule perturbation
Association: gene-small molecule perturbation associations by differential expression of gene following small molecule perturbation
Measurement: gene expression by L1000 assay

Increased expression (1000):
UBE2L6, P4HA2, CDPF1, DUSP14, H2BC21, CDK7, MSRA, DNM1L, CGRRF1, FBXO7, TWF2, H2BC12, BNIP3L, ABHD4, FRS2, HSPB1, LOC124907782, BIRC2, TXNL4B, ABL1, GARRE1, BLCAP, SACM1L, BAG3, CYTH1,
ASB7, GPATCH8, CARMIL1, TAF13, NPDC1, TIMP2, INPP4B, TLK2, PRKCD, GHR, DYNLT3, DGKE, SLC35F5, FAM20B, MMAB, ZBTB7C, EPN3, STYK1, PPM1A, LCN2, PKD2L2, ATP11B, SHB, PTK2, KAT6A,
PPP4R3B, TMEM109, ZNF675, RALGDS, FOXO4, SRC, BCL2L11, ZKSCAN8, EED, DHRS7, VAV3, CEP97, CYSLTR1, CLPX, TNIP1, METTL16, GABPA, MAGIX, MAMLD1, RALB, NR1H2, MYEF2, HMG20B, ZNF362, ATP2C1,
CREG1, WASF3, GNB5, MTRF1L, CUL2, ZNF254, TXLNG, ZNF345, AP4E1, PAK4, NOX3, WDR33, ZNF234, ZNF780B, CPLX2, BCO1, ZNF37A, PSMD9, CABP5, SUV39H2, USH2A, GNRH1, IL21R, PTTG2, IMPG2,
IFNA6, ZNF571, GPATCH2L, ADI1, HDAC2, TMLHE, P2RY10, ZMYM5, SGCB, ZFX, BCL7B, QSER1, ZBTB33, KCNA4, IL17F, PTMS, ETV3, PHKA1, IL2, FOXD2, TCEA2, PRRG4, FLT4, DNAJC28, ACOXL,
TBC1D22B, DSTYK, CASS4, MFSD6, MLNR, MTCH1, TLR3, ZBTB39, ANKS1B, MYO10, RAB11FIP2, CIRSR, GPR85, TMCO1, CYTH3, NDUFAF5, ZNF493, NCOA3, C5AR2, AMELX, MYO5A, USP7, POU1F1, MCF2L2, MAP3K14,
RCE1, ABI1, ORC4, YTHDF1, TLL1, CFLAR, TERF2IP, HBP1, OSER1, TRPC5, PDE6H, DCAF13, PYGO1, MTMR7, ATG16L1, CCNK, KRTAP9-9, KAT6B, TEX12, PURG, THAP9, ZNF225, SCARB1, GDPD5, SCRN3,
ZNF157, P2RX2, EYA3, ZNF585B, GPR18, CCDC144A, KIAA0408, RAD21L1, BAD, SCAI, FEZF2, FOXB1, LMTK2, EMSY, GP5, PIK3CA, GAN, ZNF749, ATG14, HMHB1, EPB41L4A, IMPG1, ZNF132, PAQR5, FBXO11,
TAS2R9, NHERF2, TLR6, TBR1, ZNF674, PDE6C, CCDC186, NDEL1, HOXA2, MED6, RCAN3, YPEL5, RAB27B, VN1R1, VHL, SPOCK3, PLA2G2F, HAPSTR1, FABP2, PSG2, IL3, ZNF227, RAG2, ADRA1B, ATP1B1,
SETD2, KCNV2, SPICE1, IFNA8, MROH9, CFAP43, IFNA2, PDE12, YME1L1, RNF19A, EPHA3, IGF2R, KNL1, ZNF460, MBTPS1, ZNF391, ITGA2B, MYLIP, RBMS2, CTNND1, ZMYM6, GOLT1B, ZNF394, CACNA2D1, SPAG7,
PBOV1, NIPAL3, MDM4, PKN1, STX17, TAPT1, NCK1, NPHP1, HCRTR1, RASAL2, MAGEB3, ZFP69B, TAS2R10, GTPBP8, IL5, PDHX, CABP2, HERC3, SPTLC2, TRIM49B, CD226, PHAF1, TCEANC2, NUAK2, SYF2,
FBXW11, TNFSF18, CWH43, UCP1, TAPBP, ZNF214, PPP1R13B, ADAMTS8, RSF1, CYP7A1, UGDH, SSTR2, MACO1, H1-5, BEST2, MMP2, MAP3K13, SACK1E, UVRAG, FAM204A, RAC2, ABCC5, GABRA5, PHF14, SESN1,
GADD45G, MTSS2, GNGT1, ATXN3L, CNTN5, RFPL1, R3HCC1L, CFAP68, USP3, IST1, CYSLTR2, B3GALT5, PIK3CG, SPACA1, LRAT, TRAF6, GLRA3, MRPS18C, SEMA3D, RGS20, TMEM156, SPO11, MLEC, LRRTM4, PKIG,
TIGD6, PPEF2, MAGEB1, RPE65, VEZT, DGKB, PAPOLB, JUP, HS3ST3B1, CHRNB4, GCM2, CNOT8, ADAMTS20, CDC14A, MSH4, FOXL1, PLA2G15, H2BC14, ZCCHC10, ANP32D, RERE, FAM135A, WDR82, DHX8, IKBKE,
NSDHL, MON1B, PRDM13, BTBD7, MED24, SEC14L4, CIAO3, ATXN3, ITGB8, FOXJ3, TRPC3, ELK4, EXO5, PPARD, AP1G1, GFOD1, CNKSR2, ZSCAN2, DRD1, MAX, SPATA1, ACOT9, IFNA5, SLITRK2, HRH4,
PPARA, DENND2B, GPR65, ZNF80, ZNF407, ZNF286A, GLRA1, AGBL3, FASTKD5, CARD9, WT1, CAPN9, MAPRE2, MRPL44, PPP2R5A, NEU2, BPHL, FOXD3, SLC12A6, HMGCS1, ZNF549, PLCH1, MKRN1, CAPN1, UBE2L3,
PCBD1, ZXDB, TP53BP2, ZIC4, CTAGE1, OR2B2, KIF24, RGPD1, XCR1, ARL5A, CWC25, INSL5, CNTNAP3B, H2BC17, PACC1, PI3, POLR1F, ZNF155, BNIP3, ZNF343, CAMSAP1, FAM13C, SLC35A1, ATP6V0C, NACA2,
ADRB1, NCK2, ATP6V1D, CRYBA1, PPARGC1B, TMEM123, CDKL1, FUT1, ARK2N, USP6NL, LGALS12, TAS2R7, FRMPD4, KRT9, MBTD1, FETUB, POU3F4, CEBPZ, CRTAM, TLX3, DRD3, INVS, MOB4, P2RY1, NR2C2,
RASSF8, GABRG3, ANO2, TAF7L, KTN1, PIK3CB, BTC, CD59, SERPINB13, PLA2R1, CORO1A, CD22, ELOA2, ASMT, MAGEB4, CHORDC1, LBX1, ZKSCAN4, AKAP5, ZNF711, CCDC69, PRDM9, SNIP1, P4HTM, OR2W1,
OR7C1, GP6, ATF7, SLC25A30, LPAR4, ZDHHC7, CDH20, TNF, LBR, GNAT3, CACNA1C, WASL, SYPL1, ZNF81, ALOXE3, GPR25, STS, KMT2D, TM9SF3, TESK1, GNRHR, UBQLN2, GTPBP10, OR2F2, YARS2,
GORASP2, LINS1, OR3A2, TMEM212, OR2J2, SUMO1, AKAP8L, TULP1, PPIAL4H, VPS50, CDK13, CAPN11, CUL3, ATG5, SRD5A3, B3GALT2, HUNK, CHERP, AFDN, ATP1B4, GDI1, MORC1, GABRA3, RBMXL2, SLC67A2,
EFNA2, CHD7, DIAPH3, NUDT9, ZCCHC2, SLC35D1, TMEM132A, WDR47, ZNF480, FN3K, AHDC1, HES2, TNFSF10, ZNF471, FBXL2, SYTL2, CPLANE1, NR3C1, RGS10, GEMIN8, MYH15, NLK, GCNT4, PSG5, LINC02854,
CNGB3, OSGIN1, PLEKHS1, MED21, LOC100996750, RNASEL, IKZF2, RFX7, CLPTM1, TRIM49D2, GSC2, PRMT8, ZBTB3, MYL7, SKP1, ISCA1, HTR5A, RYR2, FPR3, PSEN2, N4BP3, PTPN2, MCHR1, CDC40, FOXE3,
EVL, DOCK10, SUN1, ZFP2, CDH8, ADRA1A, CYP11B1, PF4V1, ZFHX3, SLC5A4, CCDC121, CDK19, TMEM127, TIMM22, KCNH6, GNE, EXOC6B, RAVER2, MTNR1A, PRKRIP1, ONECUT1, CRIPT, PEX5L, SENP5, SCARF1,
CYP2A6, LCOR, ZFYVE9, CDKN2B, PHF2, PLEKHF2, ZNF780A, ZNF682, CSDC2, CAB39L, BCL9, NRDE2, AKAP13, TLL2, VGLL4, GPR63, KDELR2, SEMA6C, PAPOLG, THNSL1, NTN1, SMIM8, KLHL20, TMOD3, ATXN2L,
ICOS, TBX5, ZNF235, KRT6A, HSPA1A, ZNF492, DYNC1LI2, KLF8, B4GALT5, BRIP1, DTX2, RFX3, PLEKHH3, NDUFA5, SLC25A31, KHDRBS2, ITGB1, TRMT9B, ZSCAN12, VPS53, FBXO22, DNAJC15, PHC3, LPA, CASC3,
HSF2, BBX, CYP21A2, ADCY10, LOC128966601, ERP44, TLE5, SMAD5, SLFN12, PRDX5, IL26, OTUD7B, EFCAB14, ACKR2, RAB30, KAT7, PTDSS2, PI4K2A, UBE2G1, CDK17, ROS1, OR2B6, SLC6A6, AKAP9, JPH2,
KLHL26, AFF3, BTNL2, DMRT1, HMGCR, AKAP6, MEAK7, AKR1D1, EDRF1, RRS1, BRF2, IKZF1, MAP3K2, AREL1, GIPR, TACR1, POLR3F, CEP135, ASIC2, HTR3B, FLT3LG, SOX18, ZNF208, IL4, ZNF16,
KCNJ3, NUMA1, PLCL2, SPSB3, SPRYD7, KCNV1, GOLGA8F, TMEM50A, AMBRA1, DNAJB2, CSF1, SLC5A7, OTULINL, GTF3C3, MTM1, ZNF350, PIGC, PCGF1, GJA9, OR7E24, MED25, ILRUN, CNPY3, TMEM144, ADGB,
ASIC3, TRIT1, STMN3, ADGRD2, NPVF, PDLIM1, ABT1, GPR50, ZNF442, RASSF9, ASXL3, INHA, FAM120C, PTPRJ, CTSD, LGALS9C, CRKL, ERO1B, AANAT, ZBTB7A, CYP2A13, CRELD1, GJD3, MS4A2, GUCA2B,
TDRKH, IKZF3, NEUROG3, B3GALT1, GOLGA6B, TBX6, OPRK1, PIWIL1, SOX14, LATS1, IFIH1, GID8, KCNB2, BMPR2, LMBR1L, TAF4, GATA6, TEF, ZNG1A, PITPNM3, OR2J3, PRELID3A, SIX2, ZNF613, TRPC6,
CMKLR2, IFT54, LITAF, SPATA31C1, KLK11, MTUS2, SSX1, FBXL7, FUT9, MAGEC3, FAM110D, ERV3-1-ZNF117, FGF8, ASCL2, FSTL4, COX16, PARP1, PPP1R3A, KLHL36, SNRNP200, ADCYAP1R1, FSCN2, ZNF12, CBLL1, TNP2,
SNTG2, ANXA11, PSMD3, CEP152, TUBA8, ZNF236, TBX19, TACSTD2, ZNF250, CYP2R1, DOT1L, LMAN1L, ZNF334, HRK, ARF1, PRKN, DDI2, MKRN3, GRM7, H2BC3, COQ8B, MAPKAPK2, ENTPD2, ST8SIA2, PRDM10,
RBM48, MED14, DDHD2, CYP2A7, MC3R, ACACA, CAMK2N1, TIE1, STXBP6, TLK1, SCN11A, OBP2B, PYY, GPR162, NOTCH1, TTC22, PCDHGA11, ZNF440, UBN1, LOXL1, POLR1D, HCRT, RXFP3, VCPKMT, PRKAA2,
AMELY, RAB40A, TRPM6, ABCD2, LRCH1, CDH9, PRP4K, ARHGAP11A, NRXN3, SMAD4, OPRM1, VPS37C, ULBP1, ELL, ARHGEF10, CBX8, NEUROD4, MS4A12, ADAM18, RTF2, RNMT, PHEX, BMP15, SRCAP, MORC3,
TXNIP, SOX30, CAVIN2, SH2D3C, SMG1, KRT12, HTR2C, HOXB2, SCAP, ASDURF, HTR1E, RANBP9, GRIK1, HID1, ZNF263, USP9X, LRIT1, MBOAT2, ZNF142, NSD3, OLAH, CNGB1, ACTR8, ATPAF2, ANKRD36C,
HOXB3, GTF2I, FKRP, CA4, POU6F2, PLGLB2, NOL10, RIPK1, DAZAP2, TWSG1, KLHL24, LOC100996709, TUFT1, LGMN, CAMK4, TLR1, KLHL7, GREB1, SLC2A11, TBL1Y, SOX2, CASP7, RFXAP, SIRPG, DOCK5,
CD46, CHST1, S100A5, MTMR1, PIK3C3, SCAF4, SLC8A1, SPI1, GLP2R, SPCS2, CHRNA6, XCL1, CDY1, ANKRD44, COA1, FAM124B, MRPS2, LDLRAP1, SMARCD2, CLEC2D, EMC3, BLZF1, SENP7, PPP4R3A, ZNF574,
SCN9A, ARMCX4, TUT4, SLAMF8, WDR48, IFNA1, ZNF813, KDM5B, CCL2, NKX2-8, AP3M2, DLGAP1, GNA13, AVPR1A, ZNF609, CLDN14, AUTS2, KCNK13, BICRA, PLEKHO2, NSUN7, NDUFAF7, GYS2, PDE4D, IL12B,
SLC26A4, OR1A1, IFRD1, SLC6A15, UBXN7, KCNH1, DERL1, SYTL3, DYRK1A, TCHH, TRIM62, RNF2, SNX7, NEUROG2, MYCT1, FOXJ2, ANO3, CLEC4A, SMURF1, LAMB4, SLC23A1, CD48, STIMATE, IL18, SCGB1D1

Decreased expression (662):
ZDHHC6, PLS1, CDK4, SLC2A6, STUB1, PPP2R3C, IER3, GALE, CNDP2, MRPS16, CDC20, RUVBL1, PSMG1, TCTN1, AMDHD2, C2CD5, DDB2, POLR2I, SLC5A6, DUSP6, ASCC3, NIT1, ICAM3, MELK, TLCD3A,
MRPL12, SCAND1, TCERG1, TIMM9, ETFB, TUBB6, ABCB6, AGL, SLC25A13, DSG2, HMGA2, INTS3, SKIC2, ANKRD10, HERPUD1, CHMP4B, PCK2, CETN3, ELAC2, ARFIP2, ZW10, ADO, HEATR1, STAMBP, MYBL2,
PSRC1, ACOD1, CDC45, TRIB1, LSM6, SLC37A4, UBE3C, NUP85, TSPAN4, TXLNA, RSU1, CD320, NLRP2B, ENOPH1, PAFAH1B3, MAPK13, TRIP13, CDK1, SLC35F2, EBNA1BP2, CHMP6, RPIA, KHDC4, CCNB1, IDE,
MYLK, PIH1D1, FPGS, RXYLT1, AURKB, GLOD4, STX4, UBE2A, ACY1, NGRN, RWDD2B, RPA3, PYCR1, IFRD2, SERPINE1, SUV39H1, PREB, CCDC86, ITGAE, DHX29, MYC, MTG1, SLC7A5, ASF1B, RPS4Y1,
CCDC90B, XPNPEP1, GFUS, COG4, SRRD, DECR1, ATIC, NFKBIA, MAT2A, SLC39A4, GNPDA1, APEH, CCNA2, WDR43, OXLD1, POLD4, FAM216A, CBR1, PPIP5K2, PSMD10, GMPPB, LDHD, SPAG4, SLC50A1, HYI,
DTYMK, PPY, ARID5B, ZBTB35, ECH1, MCTS1, CDCA4, MSH5, UROS, EIF2B4, RPP38, NDUFAF3, THYN1, CPNE3, ZMIZ1, STT3A, GCDH, SLC35B1, DHRS4, EXOSC8, MUS81, IPO4, TRAPPC4, SCCPDH, COQ4,
ZNF593, NOLC1, ICAM1, ARHGAP5, PPARG, TFDP1, SOAT2, SURF2, CEMIP2, LCMT2, TIPIN, EMC9, ADSS2, PIK3R4, ALG6, AIMP2, HADH, TRAPPC12, RMDN1, FANCI, FARSA, NIPSNAP1, CUTC, TOP2A, GAA,
RFC4, GEMIN6, STAP2, HAT1, ENDOG, CCP110, JPT1, FOSL1, GLRX, POLA1, POLE2, ABCE1, FIBP, EIF5AL1, ATRAID, DHRS2, PEX10, AKAP8, EGR1, SRMS, NELFE, CHST2, FKBP3, ZWILCH, PMS1,
SUPT20H, AK6, RAP1GAP, DIXDC1, MRPL30, TERF2, DAZAP1, MGP, ACADM, PCYT2, VCAN, TP53I3, TRMT2A, PUS1, POLE, MXRA8, ORMDL2, CEP55, PLEKHJ1, STK25, TDP1, SQSTM1, WDR77, PDCD11, TEDC2,
PLGRKT, ENOSF1, MRPL23, DFFA, NFIL3, WASHC3, BLM, CENPX, RNASEH2A, SPA17, AKAP11, MAPK9, MRPL58, UCHL3, CCDC15, KEAP1, GSTM2, GLB1L, BRCA1, S100A13, CEBPA, IFT88, CARS2, CAVIN3, CCNH,
VMP1, PITPNM1, TARS1, MRPL57, G0S2, SPG11, MPV17, PECR, DHFR, C5, VARS1, MCM10, HOOK2, ZPR1, EEF2KMT, PPP2R3B, OIP5, ERCC1, PRMT3, APEX2, NCAPG2, PPP3CB, PPP1R14B, RIOX2, STX10,
SLC25A10, TIMM8B, TIMM10, PMM2, SMARCAL1, ARHGAP1, MRPL11, USP11, MSRB1, AKR7A2, BBS1, HSD17B8, POLDIP2, DCK, RBKS, ACSL5, TRIM9, HGH1, PEPD, RFC5, UBE4A, FILIP1L, ECM2, CAPRIN2, POLD1,
ZBED5, BCCIP, PRKDC, IMPDH2, NUDC, HNRNPAB, SLC30A9, BIRC5, AATF, MCM7, PEX12, QTRT1, LAMTOR2, VRK1, LOC112694756, NUP107, ABHD6, GABPB1, ERI2, TSNAX, SNX17, GBA1, CENPE, DDX56, TUBG1,
MCM5, NUP37, PFAS, HABP4, ASPM, UCHL5, MYL6B, NKAPD1, SLC1A4, UGT2B28, MSANTD2, GGPS1, MCAT, SLC16A6, RMI1, CBY1, MTERF3, IBTK, CDCA8, CISD1, SNF8, UGGT2, BCS1L, INTS6, PDZRN3,
MID1IP1, ICAM2, LACTB2, MTCH2, TRMT13, POLA2, HNRNPA2B1, WSB2, SSBP1, GSTZ1, BLTP2, SMPD2, HIRIP3, AARS1, TPM1, MTMR11, AZGP1, MSTO1, FGR, METTL1, ARCN1, RRP12, NLRP4, EFL1, FBXL6,
SPHK1, THTPA, PIBF1, DACT1, MRPS31, LSM5, HMMR, CENPS-CORT, ASPSCR1, GYG1, RBFA, PPCS, CUEDC2, CEP170, RUVBL2, EXOC3, GPX4, MRPS7, HSPBP1, RBBP4, MRTO4, REXO5, RNF128, MAD2L1, MCCC1,
DMBT1, ACOX1, POP5, NEK4, ZNF688, GPKOW, PAGR1, PFKP, PYCR3, CERS1, CPZ, NOC3L, LIF, CHAF1A, AHR, HMBS, PDF, TMCC1, GINS4, NDC1, EIF6, SOX4, HDAC6, GINS1, BYSL,
CDKN1B, ATAD3A, RRP9, BRMS1L, AASDHPPT, POLR1G, MYG1, PCM1, NENF, ZWINT, NUP93, XPOT, ZDHHC24, SCG2, CIB1, MAP2K5, GATB, HNRNPM, PTPRE, CDK2, KIF4A, PYROXD1, CRYZ, CDKN3, DUS1L,
ZDHHC4, SIRAL2, ARGLU1, ATP6V0B, PCMT1, RAB20, TOPBP1, RAP1GAP2, SLC25A46, NAT9, EAPP, ASL, GTF3A, SLC67A1, SLC25A32, NUTF2, MAPK12, GPN3, MRPL3, CBR4, CRISPLD2, UFL1, COMMD8, LYZ, TBC1D8B,
WRAP53, GPAA1, GSDMD, ALG5, PAM16, SEPHS1, CBX5, DUSP5, SUCLA2, NAP1L4, RBM15B, BAZ1A, ZFC3H1, SPRY4, SUZ12, NT5E, NLRX1, EIF2B5, SET, SERPINB1, CXCL14, COA4, TKFC, TCTN3, GATM,
GPATCH2, MTREX, ZNF200, LGR5, SMC6, MTO1, CNOT9, PRDX2, PARP4, AGA, NEDD4, HELLS, NDN, ACAA1, SHMT1, UQCRQ, GCHFR, CSTPP1, TBC1D31, PLIN2, LBHD1, DLGAP5, TBL3, MACROD1, GDF15,
SNRNP40, CLCN2, FAM169A, S100A6, ZNHIT2, CENPM, APOA4, PPP3CA, BCKDK, POLR3K, RBBP8, MBIP, TTC27, POLR2G, CTDSP1, PMVK, TAC3, ADIRF, NFU1, NR1H3, EXO1, ELP4, NPY5R, FCN1, MDC1,
FOXM1, CDC7, LOC128966622, ACP6, SACS, HMGCL, ITIH5, SPG21, FAM114A2, GTPBP6, HYOU1, EGR3, TUFM, OSGEP, DDX3Y, RPL26L1, GLRX2, MIS18A, LGALS1, BOLA2B, DNAJC13, CDCA3, SPDL1, SLF2, NCLN,
ODF2, CYFIP2, ZNF606, PGPEP1, DLAT, DPM2, TROAP, SLC16A5, R3HCC1, G3BP1, CDC6, LOC128031832, B3GAT3, TK1, MYL5, ATP5PD, DERA, CYBC1, COMMD4, ZNF83, USB1, GART, TSR3, MICU2, NME7,
TASOR, APOB, DYNLL1, ENTPD7, MYCBP, SLC25A11, PGAM4, MRPS33, APOLD1, LOC102724560, TOM1L1, DUSP3, ZNF586, TTC4, ST6GALNAC2, TELO2, TNFRSF1B, PHIP, TEX30, FEN1, BARD1, PTCH2, PNPO, CASP8AP2, MEA1,
CNMD, ADSL, GYS1, MSH2, FAIM, GSTM3, PPP4R1, SPAG5, TRMT61B, DARS1, MDN1, MRPL17, BAX, COPS6, ARSA, PAQR4, TAF1D, ARB2A, THBS3, PLS3, TOLLIP, POLG2, SLC52A2, S100A11, TIMM17B,
ATXN2, LUM, DENND2D, ZBTB20, AP1M2, THOC6, ANXA5, HBQ1, KDELR3, PRPF4, SUCLG2, PTER
